Organism: Mus musculus
Source: Enrichr library TF Perturbations Followed by Expression
Set type: genes differentially expressed after knockdown, knockout, mutation or overexpression of the named gene
Resource: http://www.ncbi.nlm.nih.gov/geo/

Up-regulated or higher (226):
Vtn Gstp1 Clasp1 Egflam Ddit4 Cnga1 Add1 Mcfd2 Pcmtd2 Cst3 C1qbp Gnat1 Rps7 Arl3 Fkbp3 Cds1 Rpl35a Atp6ap1 Ppa2 Prkab1 Eif3e Rpl9 Rragc Nrl Sec22b
Map4k3 Dmxl2 Hspb6 Glmn Ppa1 Lpcat1 Abca4 Hpcal1 Snrpd2 Taok3 Cct5 Cops4 Akr1a1 Rpl15 Fam53b Rps17 Nxnl2 Rpl5 Sh3gl2 H2bc13 Fbxo9 Fscn2 Ndufa5 Pfkl Ndufa8
H1f2 Dbp Hnrnpa0 Pgk1 Ift43 Sumo2 Cplx3 Upf3b Tab3 Vmp1 Pfdn1 Rab28 Ndufs8 Reep6 Rpl4 Ubc Dennd5a Glb1l2 Mylk Vbp1 Ahcyl1 Rpl7 Zbtb22 Ypel2 Ppia
Mbnl1 Tnfaip3 Fyco1 Ndufs1 Bnip3 Fam171b Adcy1 Esco1 Nr2e3 Dctn3 Mak Hacd3 Pink1 Unc119 Gde1 Fxyd6 Prpf8 Rps14 Sparc Cox6b1 Rom1 Sag Ramac Pomp Rps11
Aggf1 Ccdc24 Rho NR1I4 Cfap36 Uqcrb Egr1 Usp2 Rps5 Scg5 H3f3b Slc16a6 Cplx4 Lamtor1 Cfl1 Mcts1 Hk2 Phax Actg1 Ankrd33b Saraf Opn1mw Naca Mrpl22 Adam9
Guca1b Rpl18a H2bc4 Chmp2a Wdr6 Wdr17 Klf9 Vopp1 Pcna Rgs9bp Arhgef26 Ncoa1 Rs1 Eif3f Nlk Rp1l1 Cyc1 Atp5mk Crb1 Pacsin2 Gng3 Stxbp1 Tulp1 Ndufb9 Ift74
Pla2g7 Unc13b Kcnb1 Upf3a Fam3c Mgarp Cpt1a Rpl36 Prom1 Gngt1 Ndufs3 Prnp Pde6d Osbpl1a Pde6a Psma4 Ufsp2 Smim13 Rps4x Mrfap1 Rpgrip1 Rpl24 Rtbdn Fam162a Bud31
Ndufa13 Acadm Tma7 Aldoc H2ac25 Cdr2 Snx3 Psma2 Vcp Tcp1 Rbp3 Pigq Guca1a Rpl23 Tkt Slc4a10 Pdc Pttg1 Ptp4a2 Rpl34 Snhg8 Ddb1 Scamp1 Polr2k Samd11
Dyrk2 Stard4 Spc25 Rtn1 Ndufa12 Ankrd33 Rpl7a Ndufv3 Calr Tdrd7 Rpl26 Ndrg3 Pgam1 Eef2 Pde6b Epas1 Rpl22 Dctn1 Ndufs2 Uqcrfs1 Ormdl1 Impdh1 Snrk Vldlr Rab7
Itm2c

Down-regulated or lower (296):
Acin1, Aco2, Acsl3, Actb, Adipor1, Agpat3, Amy1, Aplp1, Aplp2, Appl2, Arl6ip1, Atp1a3, Atp1b1, Atp1b2, Atp1b3, Atp2b1, Atp5f1b, Atp5mc3, Atp5pb, Atp5pd, Atp6ap2, Atp6v0c, Atraid, Bex1, Bhlhe22,
Btbd10, Btf3, Btg1, Cacna2d3, Cacybp, Cadps, Calm1, Calm2, Calm3, Camk2b, Canx, Cbx3, Cbx6, Ccdc136, Ccn2, Ccndbp1, Ccni, Cdkn1b, Celf4, Chgb, Chsy1, Chtop, Cited2, Ckb, Clk1,
Clstn1, Cltc, Clu, Cnbp, Cngb1, Col6a1, Col9a1, Cox5a, Cox6c, Coxfa4, Cpe, Crebzf, Cry1, Cryaa, Cryab, Cryba1, Crybb2, Crygb, Crygs, Csde1, Ctsd, Ddx17, Ddx3x, Ddx5, Dhx15,
Dnaja1, Dus3l, Dusp4, Dvl1, Dynll2, Eef1a1, Eef1a2, Eef1b2, Eid1, Eif1, Eif1b, Eif4a2, Eif5a, Elovl2, Elovl4, Eno2, Epm2aip1, Ero1a, Fau, Fbxl16, Fbxo11, Fkbp8, Flcn, Fos, Fth1,
Gabarap, Gabrr1, Gad1, Glrb, Glul, Gnb1, Gnb2, Gnb3, Gng13, Gpm6a, Gria2, Gucy1b1, H2az1, H3f3a, Hars1, Hk1, Hmgb1, Hmgn1, Hmgn3, Hnrnpa2b1, Hnrnpdl, Hnrnph1, Hnrnph2, Hnrnph3, Hnrnpk,
Hnrnpm, Hnrnpu, Hsp90aa1, Hsp90ab1, Hsp90b1, Hspa1b, Hspa5, Hspa8, Hsph1, Ice1, Icmt, Il5, Itgb8, Itm2b, Ivns1abp, Kcnj14, Khdrbs3, Klhl9, Ldha, Leng8, Lgalsl, Lrit1, Lrrc58, Luc7l3, Macroh2a1,
Maged1, Malat1, Manf, Mapre2, Mapre3, Marcks, Mat2a, Matr3, Meg3, Mff, Morf4l2, Mreg, Psap, Mtch1, Nap1l5, Ndfip1, Ndn, Ndrg2, Ndrg4, Ndufa1, Ndufb6, Ndufc1, Neurod4, Nptn, Nr2f1, Nr4a1,
Nrep, Nudt3, Oaz1, Ogt, Opn1sw, Pabpn1, Pacsin1, Pcbp1, Pcbp4, Pcdhb9, Pcp2, Pcsk1n, Pde6g, Pfkm, Pfn1, Pgrmc1, Pkm, Plekhb1, Pnisr, Podxl2, Polr2l, Ppp1cb, Prdx6, Prph2, Psip1,
Psmb7, Psmc4, Ptgds, Ptges3, Ptma, Ptprn, R3hdm2, Rab3a, Rab5a, Rab6a, Ran, Rbm3, Rbm7, Rbp1, Rcn2, Rgr, Rhot2, Rnps1, Rogdi, Rpl13a, Rpl17, Rpl38, Rpl41, Rplp0, Rplp1,
Rplp2, Rps10, Rps13, Rps2, Rps21, Rps24, Rps27a, Rps28, Rps29, Rps9, Rsrp1, Sbk1, Scg2, Selenok, Septin7, Serinc1, Sf3b1, Sfpq, Sgk1, Shisa4, Skp1, Slc17a7, Slc25a22, Slc25a4, Slc6a1,
Snap25, Snhg11, Snx17, Sos2, Spock2, Srsf1, Srsf3, Stk25, Stk35, Strip2, Sv2a, Sv2b, Synpr, Syp, Syt4, Tfap2b, Tmed2, Tob1, Tob2, Tomm20, Tpi1, Trnp1, Tspan13, Tspoap1, Tspyl1,
Tspyl4, Ttr, Tuba1a, Tuba1b, Tubb2a, Tusc3, Usp33, Vamp2, Wbp2, Wdr1, Wsb1, Xbp1, Ybx3, Ythdc1, Ywhae, Ywhag, Ywhah, Ywhaq, Zbtb18, Zcchc18

Set: EGR1 KO MOUSE GSE16974 CREEDSID GENE 553
Study: GSE16974
